Posterior Palatal Shelves Elevation GSE151121 1
Mus musculus, Enrichr library RNAseq Automatic GEO Signatures Mouse

Study: GSE151121
Set type: genes differentially expressed between conditions of a GEO RNA-seq study

Up-regulated or higher (250):
Cntfr, Ywhaq-ps3, Dnajb5, Ddr1, Dhcr24, Ppp2r2d, Pon2, 2810047C21Rik1, Tmem167, Rpl27, Rpl12, Foxe1, Mdh1, GM28048, Tbx1, Tmcc2, Nploc4, Znrd2, Krt31, Pcbp1, Tfap4, Trnau1ap, Tle5, Csrp2, Lime1,
Vwa2, Fbxo6, Nr2f1, Qrsl1, Usf1, Igdcc3, Col20a1, Glrx5, BC026585, Phactr1, Sf3b5, Erhrt-ps, Aco1, Zfp367, Itpa, Lrwd1, Peli1, Parp8, Selenot, Poli, Cdipt, Abcc2, Aplp1, Pole2, Cyc1,
Lrba, Cdc20, Tspan15, Camsap3, Upk3a, Tcf3, Zfat, 4933415A04Rik, Rnf187, Lmo1, Lrrc1, Rps19-ps6, Coa8, Gsr, Nebl, Esrp2, Rcc2, Nek3, Gm5422, Ss18l1, Ltap1, Atg9b, Mmp11, Gm29216, Chac1,
Gm10146, Jpt1, Fzd10, Cdkn2b, Jak3, Pcbp4, Amdhd2, Cdca7, Ndufs2, Mrpl44, Grwd1, Gm9761, Nacc2, Tnfrsf19, Cdc34, Stard13, RP23-74O12.6, Mrpl11, Btg2, Bin2, Prdx2, Dynlrb2, Kcnk2, Wdr75, Gpn2,
Oaz1, Plscr1, Pip4p1, Enpp2, Wnt6, Eif4a1, 6030458C11Rik, Rpl7l1, Coil, Nrxn2, H2az2, Arf5, Olfml2b, Taf10, Zfp219, Ctnnal1, Arvcf, Rnps1-ps, Ttyh2, Ppp1r14b, Fabp5, Zfp410, Lrig1, Hes1, Pcdha4,
Rcc1, Wtap, Tmed1, Tgif2, Grb14, Gm19680, Il17d, Rbm11, Jagn1, Gps1, Sec22a, Scnn1b, Supv3l1, Trem2, Gm10941, Cox8a, Lipo3, Mllt6, Gm7666, Fyb1, Ptch2, Gng13, Foxd3, Ruvbl2, Cdkl4,
Crat, Rnf208, Sh3rf1, Gramd4, Gemin7, Pafah1b3, Gm13464, Get4, Cobll1, Yrdc, Btf3l4, Nxn, Wdr18, Mycl, Kdf1, Mat2a, Bloc1s4, Elf2, Fdps, Ripk4, Timm23, Edaradd, Fam89b, Gpr173, Kremen2,
Ecel1, Dvl1, Gdpd2, Ier2, Ccnb1, Rsad2, Mto1, Mmp17, Abcc6, Mamdc4, C1qa, Adamts16, Tbx2, Tomm40, Rpl36a-ps2, Repin1, Amy1, Igtp, Dclre1c, Crtam, Mims2, Lbr, Slco4c1, Marchf9, Ctu2,
Sdhaf1, Wars1, Dct, Smarcd2, Pnpla2, Ypel3, Aldh4a1, Tifab, Ocel1, Cnbp, Fam177a, Rpl31-ps9, Maf1, Nubp2, Dut, Nanp, Gins3, Adcy8, Zic4, Rpl41, Cldn6, Gm10163, Cdc42se1, Arid5a, Marcksl1,
Ralgps1, Ovol2, Ubl5, Gm44984, Orai1, Erbb3, Sema4c, Gm21981, Smox, Adgrv1, Aktip, Vwa5a, Mtg1, Lgals8, Itgb4, Zic2, Dnai2, Cadm4, Gm15387, Rpl9, Atp6v1b2, Cdc40, Fermt1, Col18a1, Rasgef1c

Down-regulated or lower (250):
H2bc8, S1pr1, Tcf20, Star, Smpd3, Rps27a-ps2, Hmgcs2, Wwtr1, B2m, Setmar, Med6, Rttn, Ogn, Wif1, Mepe, Rab13, GM17615, H3c6, Adcy9, RP23-74O12.8, Ndnf, Cdk11b, Man1a2, Myh10, Depdc1a,
Nfat5, Adgrd1, Gigyf2, Pet117, Gm27021, Cdh13, R3hcc1l, Chrdl1, 9130008F23Rik, Smarca2, Ehd2, Hnrnpa2b1, Gm10241, Thbd, H4c18, Igf2, Creb3l1, Mrip-ps, Metap2, Anp32b, Myo9a, Zfp652, Tmtc1, Ltbp2, Fnbp1,
Ap3b1, Sema6a, Kdelr1, Smarca1, Col22a1, Zfp804a, Aff3, Gm14391, Aoc2, Pcdhb3, Tmf1, Lrp6, Vma21, Scin, Hivep3, Dap, Mga, H4c2, Cep350, Guca1a, Iho1, H4c6, 1810055G02Rik, Mrrf, Gm13285,
Pls3, Nsun7, Ca3, Cflar, Zfp970, Antxr1, Zfp267, Fkbp14, Csnk2a1-ps3, Sesn3, Bgn, Chrna7, Zfp111, Gsg1l, Tcf7l1, Sp7, Atl3, Adam12, Fzd5, Frk, Uimc1, Tmem72, B3glct, Pdzrn4, Spire1,
Prelp, H2ac10, Gm14443, Ipp, Ddr2, Eya1, 2610005L07Rik, Sv2c, Panx3, Hrc, Bnip3l-ps, Serpinb8, Ano6, Slc8a3, Pnpla8, Taf15, Zfp853, Mbd5, Tspan4, Vcam1, Sparc, Ift70b, Tent5a, Fxyd5, Ebna1bp2,
Asxl3, Eea1, Unc5c, Gm12346, Rnf152, Ylpm1, Pmp22, Il6st, Swap70, Golim4, Gm10222, Cdk12, Ern1, Cmah, Ccdc66, Gm4707, Slc25a23, Kctd12, Gm10052, Col1a1, Egfr, Ccbe1, Galnt5, Nucb2, Mef2c,
Ramp1, Gpr162, Gm21769, Phospho1, Zan, Yap1, Creb3, Ifitm5, Fut8, Slit3, Dkk1, Penk, Shank1, Xkr8, Rbpj-ps3, Tmem252, Apbb2, Khnyn, Bace1, Gulp1, Hapln1, Adcy4, Fli1, Gm6741, Cald1,
Grik3, Cep112, Carmil1, Lars2, Gm13135, Cdh5, Fmnl2, H2bc12, Loxl2, P4ha1, Golgb1, Dab2, Sgms2, Setbp1, Nfia, Ccn1, Zfp36, Serpina3n, Astn2, Ccl7, H1f4, Col11a1, Samd4, Mfap4, Ahnak,
Col11a2, Atp2b4, Inhba, Rrbp1, Cd200, Cspg4, Bnc2, Kcnh7, Slc38a3, Sik3, Gm26587, Smim15, Gm3002, Nfix, Gimap4, Llph-ps2, Faxc, Epas1, Fat4, Gm20518, Calcoco1, Pdgfrl, Nsa2, Cemip, Nucleolin,
Srp72, Zfp292, Armc3, Rb1cc1, H3c13, Brd10, Zfp68, Ccn4, Prss35, Dlx3, Lsamp, Ibsp, Creb3l2, Erc1, Rev3l, Prss23, Nfkbiz, Ifi35, Gxylt2, Stt3a, Rbm33, Gria1, Gm2026, Plxna4, Agt
